Gene list: Glycans Dissected Cas9-Engineered Organotypic GSE148284 5
Species: Homo sapiens
Database: Enrichr library RNAseq Automatic GEO Signatures Human
Study: GSE148284
Set type: genes differentially expressed between conditions of a GEO RNA-seq study

Up-regulated or higher (250):
FBXO44, FRMD4A, MSLN, KLHL17, ALAD, CSPG4P5, ARSA, LAMB2, BST2, SLC16A3, CDK18, TCIRG1, FBN2, TENM4, COL5A2, ACAP3, ASAP3, TRAM2, AGRN, APBB3, DNAI3, PFKFB4, PGAP1, EEF2K, COL6A1,
SESN1, RP11-281O15.7, SH2B1, AMACR, PCDH18, PLAGL1, HDAC10, PCDH7, HSF4, COL7A1, ARHGEF19, SLC12A5, SYT8, ACCS, MOV10, IL7R, NPEPL1, SMARCD3, GOLGA8N, SLC52A3, SGSM2, KRT8, C1R, CYB561A3, LOXL2,
MAGED1, STAG3L5P, SEMA4B, POLM, LGALS3BP, UCN2, PNISR, ACO1, COL4A5, RP11-697E2.6, CCDC144A, NLGN4Y, AF011889.5, CPE, CD109, IFI44L, FRAS1, PLCG1, CUL9, SPARC, UBE2L6, INSYN2B, SMO, NSUN5P1, HAS3,
SLC12A9, TGFBI, LRP1, CCNL2, SLC2A4RG, EPHB2, LIME1, SHC1, BIN1, PROCR, RBM43, LPIN3, DLG4, FBXO2, RTEL1-TNFRSF6B, SDK2, GSDMB, CLUHP3, HLA-C, TTC28, HERC2P2, SECTM1, CSAD, MAP3K12, EGFL6,
HFE, EPB41L1, SLITRK5, RFX5, SGSH, PLXNA3, TRIM52, CMAHP, NTF4, PRSS12, NISCH, LIPA, GALNT5, KCNAB2, SLC26A6, PYHIN1, AC011330.5, SERPINF1, MSI2, FAM156A, PIK3R2, RSAD2, PDIA4, PILRB, MXD4,
WASH5P, ADAMTS13, HLA-A, RHOT2, HSP90B1, AHSA2P, CSPG4, PLXNB3, PLOD1, TMEM198B, NID1, APOBEC3C, HLA-B, NLGN2, ACSF2, SULF1, IFITM1, ITM2C, EVL, LGALS1, EDEM2, ATP1B1, LSS, SCPEP1, GABRE,
MATCAP1, D2HGDH, MEGF8, PIK3R1, HLA-DPA1, TAPBP, FHOD1, PRSS53, IFI44, TMEM94, ALDH7A1, GPR75-ASB3, PDE4DIP, LENG8, PBX1, ZMYM3, PLXNB1, GOLGA8A, COL16A1, LAMB1, KDELR3, ZNF883, ECHDC2, RSRP1, SULF2,
TNFRSF14, SUGCT, SEC31B, SPACA6, PYROXD2, LARGE2, ZNF107, PEG10, TUBGCP6, MBD5, DDB2, MANBA, WBP1, MZF1, GALT, WLS, TRIM22, BTN3A3, BTN3A2, GAA, OSR1, CPNE1, CAPRIN2, P4HA2, ADAM23,
LUC7L3, PSMB8, ANKRD34A, ANO9, PSME2, LPCAT3, SOX12, APOL1, TCEAL3, TCF4, RHBDF1, PTCHD4, HEXA, ZNF462, UGT1A6, SYNGAP1, PPFIA4, RFX7, ORAI3, IL31RA, MYL6B, PCDH10, SH2B3, RAB7B, NAV1,
P3H1, COL27A1, LAMA5, GAMT, IFITM2, PIK3R3, CSRNP3, MXRA5, SH3BGRL, ADCY10P1, TP73, TAF1C, ENGASE, NEIL1, OSBPL7, PAK6, CBFA2T2, WDR91, MST1, P4HA1, NRBP2, GREB1, NDRG3, SERPINE1, RP11-299H22.3

Down-regulated or lower (250):
AARS1, ABHD17B, ABHD8, ACP7, ADAMTS1, ADAMTS14, ADM2, ALDH1L2, AMOTL2, ANKRD30BP3, ANXA11, AP000322.53, AP002884.2, AQP9, ASNS, ASNSP1, ATP2C2, BAMBI, BLTP3A, BNIP3L, BUD31, C15orf62, CALB2, CAMK2N1, CARS1,
CDYL, CEACAM6, CGN, CH507-396I9.3, CHAC1, CHIC2, CHMP4C, CIDEA, CITED2, CLDN4, CLDN7, CLIC5, CLIP1, CPEB4, CPM, CREB5, CRISPLD2, CSGALNACT1, CSRNP1, CST6, CTH, CXCL16, CYLD, CYRIA, CYSRT1,
DACT2, DAPP1, DCUN1D3, DEFB103A, DEFB103B, DMKN, DSCAM, DUSP16, DUSP8, EEIG1, EIF4EBP1, ELF3, ELMOD1, EPS8, EPS8L1, ESYT3, EYA4, FAM43A, FCGR3B, FCHSD1, FUT3, GAB2, GABBR2, GARS1, GCH1,
GCOM1, GLRX, GOT1, GPT2, GRPEL2, H1-0, HBEGF, HBP1, HMOX1, IARS1, IDE, IDS, IER2, IFRD1, IGSF22, IL20RA, IL36B, IL37, IP6K3, ITGB8, ITPRIP, ITSN2, IVL, JDP2, JMJD1C,
KALRN, KCNK1, KCTD12, KLK14, KLK6, KRT75, KRTAP5-2, LARP1B, LCE1B, LCE1C, LCE1D, LCE1E, LCE1F, LCE2A, LCE2B, LCE2C, LCE2D, LCE3C, LCE4A, LCE6A, LCN2, LGALS3, LGALSL, LGI2, LNX1,
LRAT, LYPD2, MACC1, MAFF, MAP1LC3B, MARCHF3, MARCO, MARS1, MFSD6, MGLL, MLIP, MOCOS, MTHFD1L, MTHFD2, MUCL1, MXD1, MYZAP, NDEL1, NOCT, NPR2, NRARP, NUPR1, OACYLP, OSBPL6, PCDH1,
PCSK6, PDZD2, PFKFB2, PGCKA1, PHLDA1, PHLDB2, PIP5K1B, PKIB, PLAAT3, POU2F3, PPP1R15A, PRB1, PRB2, PRDM1, PSAT1, PSG5, PSG6, PSG7, PSPH, PTGER3, PTPN5, PYCR1, PYDC1, RAB11FIP1, RAB32,
RASAL1, RASD2, RB1CC1, RIPK2, RNASE1, RNASE7, RNF222, RNF223, RNF39, ROBO4, RTKN2, S100P, SBDS, SEMA5B, SEPTIN3, SERPINA12, SERPINA3, SERPINA9, SESN2, SH2D4A, SH3BGRL2, SHF, SLC31A1, SLC6A14, SLIT1,
SLIT2, SNX24, SOCS6, SOWAHB, SPAG1, SPATA31G1, SPINK1, SPINK13, STEAP1B, STK40, STS, SVIP, SYTL2, TADA2B, TARS1, TBL1X, TCP11L2, TDP2, TJP3, TMEM45A, TNFAIP2, TRIB3, TRIM16, TRIM62, TSG101,
TTC9, TUBB2A, TUBB2B, TXNRD1, UBALD2, UBE2J1, UBL3, UCHL3, UGCG, ULBP1, USP2, USP38, USP6NL, VGLL3, VRK2, VSIG10, VSIG10L, VWA5A, WARS1, WFDC12, WIPI1, XBP1, YARS1, YOD1, ZNF675
